Evolutionarily-Conserved Wnt3 Sp5 Hydra GSE121317 2
Homo sapiens, Enrichr library RNAseq Automatic GEO Signatures Human

Study: GSE121317
Set type: genes differentially expressed between conditions of a GEO RNA-seq study

Up-regulated or higher (250):
ABCB1 ACAD8 ACSBG1 ADGRE1 ADI1 ADPRS AKAP3 AKR1B1 ANKRD42 ANXA2 ARRDC4 ATP1B2 BARHL2 BBS2 BECN1 BMP6 BNIP3L BRD8 C17orf58 C1S C22orf46P CA2 CBY1 CCNB1 CCR4
CDC25A CDC45 CDC6 CDC7 CDCA5 CEACAM22P CEACAMP10 CFAP119 CFAP418 CGREF1 CHAC2 CHMP5 CITED1 CKS2 CNBP CNPY4 CNTNAP1 CNTNAP2 COBL COL19A1 COL6A1 CPLX1 CREB3L4 CSF3 CYB5D1
CYP2R1 DHRS2 DHRS7B DLEU1 DNAH3 DNAI1 DNAJC12 DPEP2 DPY19L2P2 DTL E2F2 EBNA1BP2 EFNA3 EIF4A3 EPAS1 EPHX2 ERRFI1 ESRRB ETV7 FADS3 FAM117A FAM153B FAM90A2P FDPS FGFR3
FN1 FOS FOSB GCFC2 GLA GLB1L2 GPRC5A GTF2IP4 H1-2 H2AC11 H2AC19 H2AC6 H2BC12 H2BC15 H2BC18 H2BC5 H3-3B H3C10 H3C2 H3C6 H4C14 H4C5 H4C8 H4C9 HAP1
HBG2 HERC6 HIKESHI HIRIP3 HLA-E HMGCS1 HMOX1 HRC HSD17B7 HSPA6 HSPB8 IDI1 IER3 IFIT1 IMPDH2 JUP KAT2A KDM7A KIAA2012 KIF24 KLC4 KLF9 KLHL3 L1CAM LAPTM4B
LRRC59 LRRTM2 LSM12 MAFB MAP1LC3B MAP3K7CL MAPRE2 MAT1A MCM10 MCM5 MCM6 MED18 MED29 MED9 MGAM MGME1 MIA3 MMP15 MORF4L2 MST1 MVD NATD1 NCEH1 NDRG1 NEFM
NEU1 NOCT NOL12 NOL4L NPL NPNT NSFL1C OXA1L PCNA PDXP PIM2 PLEKHH3 PNP POU4F1 PPP1R15A PRIM1 PRXL2B PSMB4 PSMD10 RAB11FIP1 RAE1 RAI2 RBM34 RDH11 RECQL
RGS2 RIBC2 RILPL2 RP11-10O17.1 RP11-1319K7.1 RP11-195E2.2 RP11-286N22.8 RP11-423H2.1 RP11-756P10.3 RP5-1000K24.2 RPA2 RPL3L RPL41P2 RPLP0 RPS11 RPS16 RTN4RL1 RUMY4 RWDD2B SACK1D SAT1 SCAND3 SEC23B SELENOP SEPHS2
SEPSECS SH3BGR SHMT1 SLC25A4 SLC2A3 SLC37A2 SLC39A9 SLC6A10P SLC6A8 SNTB1 SOX30 SRPX STPG4 STRA13 STRIP2 SULT1A4 SVEP1 SYT2 TAF12 TAGLN2 TCEAL7 TCN2 TENT5C TEX14 TEX19
THUMPD3 TIMP3 TP53 TPH2 TRAFD1 TUBB2A TUBB2B TULP3 TXNIP UBXN4 UROS USP11 USP30 UST VDAC3 VDR XBP1 YJU2 ZBTB48 ZFAND2B ZNF211 ZNF267 ZNF689 ZNF80 ZSWIM8

Down-regulated or lower (250):
ACVR2B, ADAMTS3, ADCY6, AKT3, ALDOA, ANKEF1, ANKLE2, ANKRD11, ANKS6, AP5B1, APH1B, ARHGEF2, ARHGEF25, ARID3B, ARID5B, ARSA, ATN1, AUTS2, AXIN2, BCL2L2, BCL2L2-PABPN1, BCOR, BICRA, BMI1, BRAF,
BRAT1, CADM1, CAPN1, CARD10, CASKIN2, CCBE1, CCDC136, CCND1, CD2AP, CDK3, CEP170B, CERCAM, CGN, CHML, CLN6, CORO1B, CTNNB1, CUL7, CXADR, DACH1, DLG5, DOCK11, DST, DYNLL2, E2F7,
EDA2R, EMILIN3, ENAH, ERGIC1, EZH1, FAM3C, FBXO41, FBXW5, FGFR2, FHIP2B, FKBP9, FOXG1, FOXJ2, FRAS1, FSTL1, FZD10, GARRE1, GATD1, GFPT1, GIGYF1, GIT1, GNAI1, GOLIM4, GRB10, GYG2,
H1-0, HELZ2, HIF1A, HK1, HLTF, HOXA10, HOXA11, HOXA13, HOXA6, HOXA9, HOXB6, HOXB8, HOXB9, HOXC11, HOXD10, HOXD13, ID2, IGF2BP3, INF2, INPPL1, INTS6, IPMK, ITGAV, ITPRID2, ITPRIPL2,
KCTD11, KCTD15, KHNYN, KIAA0408, KIF1C, KLF12, KLHL23, KMT2B, KPNB1, LHX4, LMAN1, LMO7, LRFN3, MAGED2, MAP1S, MEGF8, MEX3D, MGAT1, MID1, MLLT6, MOV10, MSX1, MSX2, NBEAL2, NCKAP5L,
NHSL3, NKD1, NLGN2, NPHP3, NR1D2, NR2F1, NRP1, NSD2, NT5C2, OGFR, PARD3, PBX2, PCDH7, PCF11, PDE4D, PDXDC1, PFKM, PGAP6, PHC3, PJA1, PJA2, PKD1P6, PMAIP1, PML, PNMA2,
POGK, POGLUT3, POLD1, POLD4, PPP1CA, PPP1R16A, PPP1R26, PRKD3, PRR12, PTGR3, PUM2, QSER1, RAP2C, RASA1, RBMXL1, RC3H2, RCCD1, RCOR3, REV3L, RGP1, RNF138, ROCK2, RP11-958N24.1, RRBP1, RREB1,
RRM2B, RSF1, RTKN2, S100PBP, SAMD11, SEC23A, SEMA3A, SEMA4C, SH3BP1, SHLD2, SIPA1, SIX1, SIX4, SLC12A4, SLC44A1, SLC7A8, SLIT2, SLITRK5, SMARCA1, SMARCC2, SMPD1, SP1, SP3, SPIN4, ST20-MTHFS,
STC2, SULT1A3, TANC1, TBX3, TCAF1, TCF20, TCF7, TEP1, TIPARP, TLE1, TLE3, TMEM63C, TNFRSF19, TNRC18, TONSL, TP53I11, TPM2, TRAF4, TRIM21, TRIM24, TRIM3, TSC22D4, TSHZ1, TSPAN17, TTYH3,
UBL4A, UBQLN2, USP22, USP32, USP34, VPS13C, XIAP, XKR8, XYLT2, YAP1, YEATS2, ZBTB18, ZBTB4, ZBTB44, ZC3H4, ZFP41, ZNF219, ZNF318, ZNF503, ZNF512B, ZNF514, ZNF592, ZNF641, ZNF703, ZNRF3
